Set: SA-25547
Species: Homo sapiens
Database: Enrichr library LINCS L1000 Chem Pert Consensus Sigs
Set type: genes differentially expressed after treatment with a drug or compound
Resource: https://maayanlab.cloud/sigcom-lincs/#/Download

Up-regulated or higher (242):
ABCG2, ABHD4, ACTA1, AHSA1, ANKRD12, AP5Z1, ARHGEF2, ARID4B, ARL4A, ARMCX3, ASNS, ASPN, ATF3, ATF4, ATF7IP, ATP6V1D, AVPI1, BAG3, BRD2, BRD4, BSDC1, BTG1, C1S, CACYBP, CADM1,
CBLB, CCNL1, CD163, CDK11A, CDK7, CEBPB, CEBPG, CHAC1, CHIC2, CHORDC1, CLIC4, COL16A1, COL6A2, COL7A1, COMP, CRISPLD2, CSRP1, CSRP2, CTH, CXCL8, DACT1, DDIT3, DDIT4, DDX39A, DIO2,
DLX2, DLX5, DNAJA1, DNAJB1, DNAJB2, DNAJB4, DNAJB9, DST, DUSP2, DUSP5, EGR1, FAM193A, FEM1C, FHOD3, FKBP11, FMOD, FOS, FOSB, FOSL1, FOSL2, FOXO3, FTH1, GABPB1, GADD45A, GADD45B,
GADD45G, GAS6, GEM, GLA, GOT1, GSTZ1, GTPBP2, HERPUD1, HIRA, HIVEP1, HLA-DQA1, HMGCS1, HMOX1, HSP90AA1, HSPA1A, HSPA2, HSPA5, HSPA6, HSPB8, HSPH1, HTATIP2, IER5, IFI27, IFRD1, IL6,
IL6R, INHBA, IRF7, ISG20, JMJD1C, JMJD6, JOSD1, JUN, JUNB, JUND, KDM5A, KDM6A, KDM6B, KLF2, KLF4, KLF5, KLF6, KLHL24, LAMB3, LRRC15, LTBP3, MAFF, MAFG, MAOB, MAP1LC3B,
MAP7, MCL1, MICAL3, MICALL1, MKNK1, MMP3, MSX1, MT1M, MYC, NAMPT, NBPF10, NDEL1, NEU1, NFIL3, NKX3-1, NOTCH2NLA, NPIPA1, NR1H2, NR4A1, NR4A2, NR4A3, NUP58, NVL, NXF1, OLFML2B,
OSER1, P4HA2, PCSK5, PDE4DIP, PDGFRL, PDLIM5, PENK, PER1, PHF1, PI4KA, PLA2G4C, PLAUR, PLEKHA5, PLPP3, PMAIP1, PMP22, POPDC3, PPFIA1, PPP1R15A, PRAME, RAD23B, RBM34, RBM48, RELB, RGS16,
RGS2, RIPK2, RIT1, RLF, RND3, RSF1, RSRC2, RYBP, S100A8, S100P, SAT1, SCYL3, SDF2L1, SELE, SERPINB2, SERPINF1, SERPINH1, SFN, SFRP4, SH3BGR, SIK1, SLC12A2, SLC2A3, SLC39A14, SLC3A2,
SLC7A1, SLC7A11, SLC7A5, SMTN, SOX9, SPAG9, SPARCL1, SQSTM1, STC2, STK38L, STX18, SUCO, TBX3, THBS4, TIMP3, TIPARP, TMEM268, TNNT1, TOB2, TRIB1, TSC22D2, TSPYL2, TTC17, TTN, TUFT1,
TXNL4B, UBR4, UFD1, UFM1, VEGFA, YTHDC1, ZBTB10, ZC3H11A, ZC3H12A, ZCCHC8, ZFAND5, ZFP36, ZNF222, ZNF331, ZNF394, ZNF473, ZSWIM8

Down-regulated or lower (248):
LPAR6, PIGF, SNX10, TRIB2, TFPI2, METRN, CDK1, FGFR3, COL8A1, SNX5, FABP5, MALL, PRKAR2B, TNFSF10, NREP, LY96, ELK3, ITGA4, C7, SCNN1A, MYH10, PNMA2, SPON1, SFRP1, CAVIN2,
PIP4K2B, MRPL17, HOXB2, IGFBP2, PLK1, RBM3, MGP, SPARC, ETFB, ANXA11, DEFB1, ASCL1, APLP2, TFPI, CCNG1, CXADR, KCTD12, ELOVL2, PXMP2, FOLR1, ENOPH1, AFP, CLDN10, SMARCA1, FZD6,
NR2F6, SERPINA5, SORL1, RPS26, FZD4, TMEM14A, RARRES2, PTGS1, GNG11, TESC, ARHGDIB, CPS1, HOXB7, TM4SF1, TMT1A, AKAP12, TMX4, ELOVL6, IFI16, CFI, SLC44A4, LBR, DLGAP5, FGG, ALOX5,
CA12, PCNA, RAD51C, GPD1L, PRDX2, CYP3A5, ST14, MMD, DEPDC1, ABHD10, GTF3A, CPE, PSCA, BIRC5, CDH6, EPB41L1, PTGIS, RAB40B, CAMK2N1, RAD54B, NHERF1, TSPAN6, LMO2, GPRC5B, CALD1,
CCNA2, WFDC2, GOLM1, FGA, MAD2L1, HOPX, ARHGEF6, HEATR1, ADA2, SGCE, ARHGEF3, PRDX3, NR2F1, NPY1R, SRSF1, BUB1, LGALS3BP, ALB, ALDH1A1, UPK1B, IGF2BP3, ABCD3, PRSS23, PLAAT4, GPC3,
PTGER3, UXS1, ZMAT3, ADD3, STARD7, PEG10, WWTR1, RECK, LIG1, CYFIP2, TXNDC9, MUC4, SERPINB9, EFNB3, LSM2, GIMAP6, FABP4, MZT2A, B4GALT5, LSM1, DYNLT1, MGST2, OSGEPL1, FGB, GNAS,
CCNF, LYPD1, ADH1B, ST6GAL1, TIMM9, MECOM, POSTN, LANCL1, ZMYM3, GIMAP4, MUC16, SUCLG2, DHRS1, EXOSC7, TGFBR2, TFDP1, IARS2, JPT1, IFITM3, ATRAID, ADAM10, IKZF1, CDCA4, HOXB6, ELF3,
CP, PBX1, ANPEP, RCN2, TRIM22, PCYOX1L, CYTL1, NUP43, IFITM2, SST, CD151, UBE2N, CRABP2, GPX1, RTP4, ARMCX2, MARCKS, RGS4, B4GAT1, POLR2L, PPIH, CPB1, TFF1, PDE9A, PODXL,
CTSC, DPYD, GTF2H5, SEMA3F, GASK1B, PLIN1, CBR4, FAM3C, TACSTD2, MET, HHEX, SLC35G2, SPAG16, IL1RAP, LAPTM4B, ARHGAP29, ASPH, MRPL15, TLR4, CKLF, DHCR24, LASP1, ITIH2, MAGED1, RBP1,
POLE2, TRIM14, MXRA7, F2R, METTL5, NPTX1, HBB, AK4, ZNF185, PARP4, DUSP9, CRYBG1, RNASET2, ADAM9, NIPSNAP1, SIRT3, RPS4Y1, TPGS2, DCTPP1, EIF5A, FKBP1B, MUC1, MEIS1
